# POLE2

Organism: Homo sapiens
Source: Harmonizome dataset LINCS L1000 CMAP CRISPR Knockout Consensus Signatures
Set type: gene perturbation
Association: gene-gene associations by differential expression of gene A following perturbation of gene B
Measurement: gene expression by L1000 assay

polymerase (DNA directed), epsilon 2, accessory subunit.  (NCBI Entrez Gene Database, 5427)

Increased expression (249):
IFIT1, KRT23, PROM1, UCHL1, APOD, SPARC, BHLHE41, IFIT3, RCAN1, TFPI2, IFI27, FHL1, HERC5, COL5A2, CX3CR1, ISG15, OAS1, TUFT1, CAMK2N1, CTSK, IFI6, C3, PTGIS, MDK, IFIT2,
BAMBI, JCHAIN, SEL1L3, IFITM1, MGP, NIBAN1, PSMB9, HDAC9, CCL5, IGFBP6, AREG, SLC4A4, ERAP2, RSAD2, ACTA2, FEZ1, GPX2, SDC1, FBLN1, VAV3, SORBS1, TXNDC9, FOSB, CASP1, TNFSF10,
SERPINE2, IFIH1, HERC6, MX1, KCNJ16, THBS2, ALDH1A3, DEGS1, ITGAV, FOS, ADAMTS1, PNMA8A, S100A7, PDGFD, OASL, CCNE2, APOBEC3G, ISG20, IFI44, GAPDH, CFB, CFD, ID4, AOC1, SERPINI1,
GABARAPL1, ADAM28, SERPINB6, MMP7, PIP, ADH1B, ADD3, IRF7, PLAAT4, ZCCHC24, ECM1, AMIGO2, MXRA7, PYCARD, GPC4, FABP7, NRN1, UBE2L6, LGALS3BP, FLT3, IFI16, NUAK1, TNFRSF10B, TXNIP, MS4A6A,
FILIP1L, GDF15, SP110, QKI, TIMM17B, SLC15A2, CFH, PAPSS2, ATF3, ACTG2, DEFB1, NT5E, PLN, PLA2G2A, AKR1B1, RRAGD, IFIT5, LGALS9, IRAG2, PTN, ASPN, CNN1, RCAN2, CLGN, VIM,
IFT25, BEX4, ATP11B, CCND3, RTP4, MXRA5, STS, MYH11, PRKD3, SESN1, TGFA, TNFAIP3, NANS, GPX3, TNFRSF17, TCEAL2, IER5, IFI44L, RBPMS, GNG11, MANSC1, CDC45, IFI35, GREM1, MYBL1,
MFAP5, UBE2J1, FAM30A, RNF114, SPINK2, TRIM29, DDAH1, ARHGEF40, SFRP1, FXYD3, APOL6, IL7R, STX4, SH3BGR, RNF128, COL14A1, RASGRP3, ALDH5A1, PPARG, PRKAR2B, LAT2, KRT8, EAF2, SPATS2L, GUCY1A1,
TAGLN, SAP18, OPTN, SPARCL1, CXCL14, UFM1, GOLGA8H, HGD, MYBL2, COL11A1, STK10, ADO, YPEL5, TSPAN8, TRIM22, SEMA3C, TSLIG3A, TMEM47, HLA-F, MAN1C1, LBH, RHOQ, MSRB2, SERPINF1, TMX4,
GJA1, CDKN1A, HEXB, FABP4, CD37, LPAR2, KRT20, HOPX, PDGFRL, PLAAT3, PADI2, STK39, PARM1, REG1A, RIGI, ORAI3, CCN5, CREBL2, SYNE1, SLC20A1, PRR5L, GRB10, NVL, NEBL, PDZK1IP1,
TYRP1, DNAJC1, CETN2, NBL1, PEBP1, PRDX4, MBNL2, FCGBP, MOXD1, GLUD1, INHBA, VCAM1, FXYD6, SKAP2, LZTFL1, CASP10, LIMCH1, DHRS2, CXCL10, SV2A, TWIST1, NEDD9, NPRL2, VWA5A

Decreased expression (250):
POLE2 CHI3L1 CA2 H1-0 ITGA6 KIF20A DLGAP5 NFATC3 EXOC5 S100A12 CCNA2 MS4A3 PNN VCPKMT ELANE KIF5B PRG2 NEAT1 FGA MT1E DEPDC1 HMG20B CA12 ASPM PLBD1
RGCC SLC7A11 GTF2I PLIN2 PLK1 CDKN3 SRSF1 CD9 RNASE2 EIF5 CLC TPD52L1 DNAJA3 WSB1 HEATR1 GABRE AOPEP ARF6 HOXC6 CSRP3 PPP4R3A MED1 CHI3L2 IGFBP2 GPR37
MARCHF6 MMP9 FGG EMX2 RTRAF EML4 RDX CENPF PAWR APOB CD55 CHPT1 CYP4B1 CSF2RB SF3B1 PGGHG ANPEP HNRNPA0 FGB LTF ACTN1 MYO1B CTSG ZBTB35 NELL1
TTK SCFD1 CEACAM8 MEST CTSH FABP5 GEMIN2 MOB4 UQCRFS1 ENPP2 CANX LMAN1 KIF14 BPI RPL36AL TFRC NEMF ZNF281 DEFA4 NAA15 ATAD2 OLFM1 SLC16A1 MT1M APOA1
CD40 IARS2 SPTSSA GABBR1 GPR88 FCER1A GPHN TBL1X FKBP4 AZU1 CDC42EP4 GRB14 NEFM MT1G MYH9 NREP LGALS3 CLDND1 KPNA4 MT1F GNAI3 CEP55 NDC1 CENPE DNAAF2
RETN GASK1B SCAMP1 FKBP1B ACSL1 MCL1 OIP5 WT1 GATA2 PTBP3 XK MTUS1 GPI CDC42 AK4 BCCIP HSPA1A CIT ELF5 RPRD1A MAGEA4 TEX10 CPS1 FOCAD ID2
GABRP YIF1A RRP15 NIT1 KIF23 SERPINA1 YME1L1 MAP4K5 CYCS KIF18A SINHCAF CCL14 HIPK3 CNIH1 DYNLL1 DDX21 MRPL42 ZFP36L1 HK2 ARPP21 EPHX2 TMEM260 DAAM1 EIF3M ZNF711
PON3 YAP1 KLF9 ARL5A WNT5A PEG3 MID1IP1 TCN1 SLC3A2 ARNT2 ACTR10 NQO1 HPGD MARCHF5 RAD23B IRS1 CMTM6 CSNK2A1 ITGA2B AQP4 TMOD3 TGM2 MARCHF7 AP5M1 CRABP2
PXDN OSMR RESF1 DNM1L CPT1A MAFB GULP1 CD164 TSPAN7 GSTA1 EXPH5 PIAS1 CREB1 PSMC6 PBK GMFB TIMM9 TNFRSF21 PSMA3 DLG1 PRSS21 PALS1 CARM1 PGC SGPP1
TGFBI MYC ALDH1A2 CPOX ZSCAN31 NMD3 DCAF10 MCM3AP-AS1 TAF9B TOM1L1 STC2 PDZD2 DLAT NPC1 SCARB2 CLEC5A TMEM168 PRTN3 BUB1 MRPL35 TSPAN6 USP15 SNORA21 GNA13 RFTN1

Link: https://ncbi.nlm.nih.gov/gene/5427
